# GATA3 KO MOUSE GSE39864 CREEDSID GENE 1162

Organism: Mus musculus
Source: Enrichr library TF Perturbations Followed by Expression
Set type: genes differentially expressed after knockdown, knockout, mutation or overexpression of the named gene
Resource: http://www.ncbi.nlm.nih.gov/geo/

Up-regulated or higher (298):
Abcb8, Abhd4, Actg2, Adam9, Adat2, Adgre1, Agfg1, Aicda, Prg3, Amy1, Anxa3, Apba2, Apobec1, Ar, Arhgef16, Arl6, Arrdc4, Art3, Asah1, Asns, Aurkb, Baiap3, Batf2, Bcap29, Bcl2l15,
Bhlhe40, Birc5, Capn3, Casp3, Casp4, Ccdc88a, Ccl1, Ccl17, Ccna2, Ccnb2, Ccr6, Cd22, Cd300a, Cd5l, Cd74, Cd86, Cd9, Cdc6, Cdca5, Cdh9, Cdk1, Cdk5r1, Cdkl2, Cdkn2b, Cdkn2c,
Cemip2, Cenph, Cenpk, Chn2, Cirbp, Ckap2, Cks1b, Cks2, Clec7a, Cma1, Cndp2, Cpq, Crabp2, Crmp1, Crybg3, Cst7, Ctse, Cxcl10, Cxcr5, Cyp27a1, Cyp2s1, Cysltr2, Dcxr, Ddc, Ddit4,
Dennd2d, Dnase1l1, Dpp4, Drc1, Dtx1, Dusp1, Dusp14, Dusp2, Dusp6, Dzip1, E2f8, Ebi3, Ehhadh, Emp1, Endod1, Epas1, Epx, Esd, Exo1, Ezh2, Fabp5, Fam216a, Fam81a, Fbn2, Fcer1g,
Fgf10, Flywch2, Fosb, G6pc3, Gabrr2, Galk1, Gas2, Gata3, Gcnt1, Gcsh, Glrx, Gng10, Golim4, Gpld1, Gpm6b, Gstt2, Gzma, Gzmb, Hddc2, Hfe, Hyi, Icos, Ifitm2, Ifna5, Ift57,
Igfbp4, Ikbip, Il17a, Il18, Il1r1, Il1r2, Il1rl1, Il2, Il22, Il6, Immp2l, Itga7, Jdp2, Kcnk5, Kif20a, Klhdc2, Klhl5, Larp1b, Lgals1, Lgals3, Lgalsl, Lilrb4a, Lmnb1, Lratd1, Lst1,
Lta, Lyl1, Maged1, Marcksl1, Matn2, Med14, Med16, Mfsd11, Mgarp, Mki67, Morc1, Pfn2, Mthfd2, Myb, Myl7, Myo5a, Nab1, Naga, Ncapd2, Ncapg, Ncapg2, Ncf1, Nefh, Niban2, Nmb,
Nmnat3, Nr2f6, Nucb2, Nudt2, Nuf2, Panx1, Paqr7, Pawr, Pax7, Pheta2, Pitx3, Pkdcc, Pla2g7, Plac8, Plagl1, Plbd1, Plekho1, Plod2, Pls3, Plscr1, Pmaip1, Poglut2, Pole2, Pon3, Ppic,
Prc1, Prdm5, Prdx4, Prg2, Prickle1, Prss12, Prss16, Cap1, Prxl2b, Pttg1, Tns1, Pygl, Racgap1, Rasal1, Rbm3, Reck, Rexo2, Rilpl2, Rnf19b, Rnf32, Rnf43, Rora, Rpap3, Rpgr, Rrm2,
Rtn2, Ryr3, S100a11, S100a4, S100a6, S100a8, S100a9, Scg5, Sdcbp2, Septin10, Serpinc1, Sf3a1, Sh3gl3, She, Skap2, Slamf6, Slc12a2, Slc12a8, Slc14a1, Slc15a3, Slc25a24, Slc25a35, Slc25a4, Slc2a9, Slc5a2,
Slc5a9, Slc9b2, Smpdl3b, Smyd2, Acat2, Socs2, Sord, Spo11, Sprr1a, Sqle, Stard8, Susd2, Susd4, Syce2, Tbcd, Tcf19, Tfrc, Tgfbi, Tgm2, Tipin, Tjp2, Tjp3, Tm4sf5, Tmem126a, Tmem205,
Tnfaip3, Tnfrsf17, Tnfrsf4, Tnfsf11, Tnfsf13b, Tnfsf14, Tnfsf8, Top2a, Trat1, Trdmt1, Tspan3, Ttn, Tyrobp, Ube2c, Ube2e2, Uqcr10, Vim, Vti1a, Wnt10a, Rad51, Zcchc18, Zdhhc2, Zfhx3

Down-regulated or lower (206):
Bach2, Pcdha10, Ifi209, Nr3c1, Mga, AHSA2P, Csrp2, Jchain, Psapl1, Tent5c, Adcy6, Sptssa, St3gal6, Itk, Tirap, Mcm9, Gem, Dnajb1, Etfbkmt, Gpr65, Sdc4, M1ap, Id3, Fli1, Eya4,
Mapk12, Cnn3, Gpc1, Klhl24, Egr1, Zbtb16, Arhgef18, Satb1, Cxcr6, Spag1, Abcb11, Tm6sf1, Kdm7a, Znrf1, Txk, Tcn2, Vps37b, Crybg1, Rbl2, Ptcra, Mmp9, Lum, Wnt3, Ccdc117, Crtac1,
Ccdc175, H2ac25, Arhgap20, Sox4, Dusp16, Pja1, Ggcx, Atp1b1, Mlh3, Rsad2, Klrk1, Usp24, Chrnd, H2bc4, Nav2, Slc16a6, Ifng, Ccdc25, Phtf2, Tasp1, Rad52, Ccdc71l, Dnajc12, Nedd4, Kctd12,
Epcam, Gadd45a, Apobr, Clec2d, Gsap, Oas2, H4c2, Gramd2b, Alcam, Ifi44, Areg, Pbx2, Tnnt2, Phlpp1, Myl1, Rpl39l, Emid1, Tdrp, Sell, Ifit3, Gprasp1, Mtmr9, Fhit, Kcna3, Tlr7,
Pex26, Klrg1, Il17rb, Tnfsf10, Serpine2, Slc24a3, Rhobtb2, Slc7a10, Nr2c1, Tnxb, Gfi1, Tktl1, Dnaja1, Usp18, Rasal3, Gnat2, Ets2, Klrd1, Lmo4, Slc4a3, Ahsa1, Sfi1, Nrp1, Rgs16, Kcnj8,
Lsm2, Chdh, Rab6b, Ctsl, Samhd1, Acss2, Mylip, Chordc1, Tacc2, Acrbp, Smox, Ifit1, Gsta4, Rcbtb2, Gucy1a1, Itm2a, Smc4, Mllt3, Sesn1, Ctbp2, Prodh, Tbx21, Lactb, Tstd1, Hspa1a,
Slc35d1, Slc3a1, Rgl3, Prkd3, Rab20, Grk1, Srpk1, Stip1, Rbbp6, Trim59, Ccr9, Itih5, Sh2d1a, Mx1, Nherf4, Sytl2, Tle1, Tle4, Spp1, Cldn10, Ift80, Ttc28, Gpd2, G0s2, Dapk1,
Agrp, Evi5, Ugcg, Oasl2, Sh3bgrl2, Wnt2, Klf3, Penk, Samsn1, Qpct, Pip5k1b, Dmxl1, Plxnd1, Serinc3, Slc22a23, Trio, Klhl42, Spns1, Cd7, Cnga1, Smtnl1, Tbc1d8b, Nrip1, Coq4, Prxl2c,
Il7r, Dnai4, Hspa1b, Hsph1, Selp, Letmd1

Study: GSE39864
